CRCGN013_HEPG2_24H:E24
Homo sapiens, Harmonizome dataset Carcinogenome Chemical Perturbation Carcinogenicity Signatures

(e)-n-(4-(2-(3-methyl-6-oxocyclohexa-2,4-dien-1-ylidene)hydrazinyl)phenyl)acetamide 0.67 um perturbation at 24 h in HEPG2 (Carcinogenome)

Set type: small molecule perturbation
Association: gene-small molecule perturbation associations by differential expression of gene following small molecule perturbation
Measurement: gene expression by L1000 assay

Increased expression (16):
ABCC5, DYRK3, PNKP, HLA-DMA, P4HTM, HERC6, ADGRE5, RAB31, EPHA3, KLHL9, TIMM17B, MMP1, HEXB, PPP2R5E, NISCH, GNAI1

Decreased expression (16):
- GOLT1B (golgi transport 1B)
- PCNA (proliferating cell nuclear antigen)
- CCNB2 (cyclin B2)
- LDHD (lactate dehydrogenase D)
- CDKN1B (cyclin dependent kinase inhibitor 1B)
- OXA1L (OXA1L mitochondrial inner membrane insertase)
- PKIG (cAMP-dependent protein kinase inhibitor gamma)
- TLCD3A (TLC domain containing 3A)
- HERPUD1 (homocysteine inducible ER protein with ubiquitin like domain 1)
- MAPK13 (mitogen-activated protein kinase 13)
- TLR4 (toll like receptor 4)
- UTP11 (UTP11 small subunit processome component)
- CRK (CRK proto-oncogene, adaptor protein)
- TXNDC9 (thioredoxin domain containing 9)
- MOSPD3 (motile sperm domain containing 3)
- RECQL (RecQ like helicase)
